Gene set: Vinblastine (sulfate)_RKO
Species: Homo sapiens
Database: Harmonizome dataset Tahoe Therapeutics Tahoe 100M Perturbation Atlas
Description: Vinblastine (sulfate) perturbation in RKO cell line (Tahoe Therapeutics)
Set type: drug perturbation
Association: gene-drug perturbation associations by differential expression of gene following drug perturbation
Measurement: gene expression by RNA-seq

Increased expression (100):
FRMD6, INTS6, HMGA2, SEMA3A, VPS13B, SP100, ZC3H12B, ASCC3, GPHN, STAT1, RIGI, PTPRG, DLC1, ZSWIM6, RCOR1, NABP1, IMMP2L, PRELID2, ZEB1, STAU2, TTC3, ASXL1, TTC17, WNT2B, SCFD1,
PUM1, GPATCH2L, GDI2, SETX, KMT2E, ARIH1, ZC3HAV1, AKAP9, SAMD4A, IFI6, EIF3H, RERE, STK4, SPIDR, UBR3, RABGAP1L, ARL15, DDR2, EHBP1, PHC2, HS2ST1, CAMKMT, BPTF, PITPNC1, KPNA4,
UTRN, NSMCE2, GPR75-ASB3, AEBP2, PARP14, GOLGB1, LOC102724023, UBAP2, AHI1, SLC4A7, RALGAPA1, ANKRD17, R3HDM1, COPA, ACAP2, MX1, HSP90B1, CCDC18, MDM2, EIF2AK2, FNDC3B, PIBF1, AHCYL2, METTL15, AGO3,
VCL, RALY, SEC31A, ADIPOR2, RAPGEF6, PAXBP1, ERO1B, CDKAL1, EXOC4, AKAP13, SPDYA, PHF3, DNAJC3, LRMDA, ARID1B, NCAPG2, MTHFD2L, NAA35, MIS18BP1, FBXW7, HNRNPC, RFX3, CSTF3, RAD51B, BCAS3

Decreased expression (100):
- HSP90AA1 (heat shock protein 90 alpha family class A member 1)
- RPS6 (ribosomal protein S6)
- ITGB1 (integrin subunit beta 1)
- ACTG1 (actin gamma 1)
- RPL35A (ribosomal protein L35a)
- HSP90AB1 (heat shock protein 90 alpha family class B member 1)
- LAMB3 (laminin subunit beta 3)
- EEF2 (eukaryotic translation elongation factor 2)
- RPL8 (ribosomal protein L8)
- MAST4 (microtubule associated serine/threonine kinase family member 4)
- PSMD2 (proteasome 26S subunit ubiquitin receptor, non-ATPase 2)
- NAV3 (neuron navigator 3)
- CREB5 (cAMP responsive element binding protein 5)
- TPM4 (tropomyosin 4)
- RPL23 (ribosomal protein L23)
- RPLP1 (ribosomal protein lateral stalk subunit P1)
- FLNB (filamin B)
- STC1 (stanniocalcin 1)
- TXNRD1 (thioredoxin reductase 1)
- GARS1 (glycyl-tRNA synthetase 1)
- IGF2BP2 (insulin like growth factor 2 mRNA binding protein 2)
- RPL12 (ribosomal protein L12)
- HSPA9 (heat shock protein family A (Hsp70) member 9)
- HNRNPU (heterogeneous nuclear ribonucleoprotein U)
- FRMD4A (FERM domain containing 4A)
- TPT1 (tumor protein, translationally-controlled 1)
- RPL35 (ribosomal protein L35)
- TMSB10 (thymosin beta 10)
- UAP1 (UDP-N-acetylglucosamine pyrophosphorylase 1)
- RPL26 (ribosomal protein L26)
- RPS19 (ribosomal protein S19)
- PABPC1 (poly(A) binding protein cytoplasmic 1)
- ZNF438 (zinc finger protein 438)
- AHNAK (AHNAK nucleoprotein)
- POTEF (POTE ankyrin domain family member F)
- HSPD1 (heat shock protein family D (Hsp60) member 1)
- RPL19 (ribosomal protein L19)
- RPS21 (ribosomal protein S21)
- TRIO (trio Rho guanine nucleotide exchange factor)
- S100A6 (S100 calcium binding protein A6)
- RPS8 (ribosomal protein S8)
- MT2A (metallothionein 2A)
- ENO1 (enolase 1)
- RPS12 (ribosomal protein S12)
- MAPKAP1 (MAPK associated protein 1)
- GOLGA4 (golgin A4)
- MYH9 (myosin heavy chain 9)
- KPNB1 (karyopherin subunit beta 1)
- RACK1 (receptor for activated C kinase 1)
- RPL36 (ribosomal protein L36)
- SHANK1 (SH3 and multiple ankyrin repeat domains 1)
- TTR (transthyretin)
- RPLP2 (ribosomal protein lateral stalk subunit P2)
- RPL7 (ribosomal protein L7)
- YWHAZ (tyrosine 3-monooxygenase/tryptophan 5-monooxygenase activation protein zeta)
- PPP2R2A (protein phosphatase 2 regulatory subunit Balpha)
- PALM2AKAP2 (PALM2 and AKAP2 fusion)
- EEF1A1 (eukaryotic translation elongation factor 1 alpha 1)
- PPP1R15A (protein phosphatase 1 regulatory subunit 15A)
- SRRM2 (serine/arginine repetitive matrix 2)
- SMURF2 (SMAD specific E3 ubiquitin protein ligase 2)
- RPL3 (ribosomal protein L3)
- SSR3 (signal sequence receptor subunit 3)
- CAPN2 (calpain 2)
- HSPA5 (heat shock protein family A (Hsp70) member 5)
- RPS3 (ribosomal protein S3)
- CACNA2D1 (calcium voltage-gated channel auxiliary subunit alpha2delta 1)
- GAPDH (glyceraldehyde-3-phosphate dehydrogenase)
- SBF2 (SET binding factor 2)
- FTL (ferritin light chain)
- HSPA8 (heat shock protein family A (Hsp70) member 8)
- RPL34 (ribosomal protein L34)
- CD44 (CD44 molecule (IN blood group))
- RTN4 (reticulon 4)
- TUBB4B (tubulin beta 4B class IVb)
- ERC2 (ELKS/RAB6-interacting/CAST family member 2)
- RPL30 (ribosomal protein L30)
- ZBTB20 (zinc finger and BTB domain containing 20)
- RPL17-C18orf32 (RPL17-C18orf32 readthrough)
- PGK1 (phosphoglycerate kinase 1)
- PFN1 (profilin 1)
- TOX4 (TOX high mobility group box family member 4)
- CELF1 (CUGBP Elav-like family member 1)
- EEF1D (eukaryotic translation elongation factor 1 delta)
- ADAM9 (ADAM metallopeptidase domain 9)
- RPL7A (ribosomal protein L7a)
- RPL31 (ribosomal protein L31)
- PFDN2 (prefoldin subunit 2)
- RPL32 (ribosomal protein L32)
- RB1CC1 (RB1 inducible coiled-coil 1)
- EIF1 (eukaryotic translation initiation factor 1)
- CD274 (CD274 molecule)
- LIMA1 (LIM domain and actin binding 1)
- ARHGAP22 (Rho GTPase activating protein 22)
- GADD45A (growth arrest and DNA damage inducible alpha)
- MTDH (metadherin)
- NUDC (nuclear distribution C, dynein complex regulator)
- ABL2 (ABL proto-oncogene 2, non-receptor tyrosine kinase)
- LPP (LIM domain containing preferred translocation partner in lipoma)
- TFPI (tissue factor pathway inhibitor)
